Elimusertib hydrochloride_NCI-H23
Homo sapiens, Harmonizome dataset Tahoe Therapeutics Tahoe 100M Perturbation Atlas

Elimusertib hydrochloride perturbation in NCI-H23 cell line (Tahoe Therapeutics)

Set type: drug perturbation
Association: gene-drug perturbation associations by differential expression of gene following drug perturbation
Measurement: gene expression by RNA-seq

Increased expression (100):
ATP1B3, PABPC1, PDE4D, HNRNPA1, KRT18, EIF2AK2, HNRNPA2B1, ADAR, HIVEP2, PDE10A, ZSWIM6, GOLGB1, CRIM1, TXNRD1, SLC2A3, ATF6, BRD2, YBX3, NR4A2, SNAP25, YAP1, REL, DSCAM, CTTN, PPP1R15A,
HERC4, SEC31A, SPTAN1, TEAD1, NR4A3, HNRNPU, CPNE1, XPO1, PPP6R3, SYNE2, EEF2, COPA, ZNFX1, GFPT1, HSP90AB1, PTGES3, DDX3X, ZBTB10, HUWE1, EIF4B, CMIP, WNK1, DNAJC5, OGA, MSH6,
NFE2L2, PLEC, USP36, ELL2, DDX6, PCLO, HSPA8, NUMA1, SUPT6H, GRAMD1B, MYH9, BRD4, ARIH1, YWHAZ, RPS4X, FOXP1, OAS3, PCBP2, TLN1, AKAP9, AMOTL2, MAGEA4, CTNND1, TPM3, CANX,
HDAC4, INTS6, RB1CC1, HOMER1, PHF3, GABARAPL1, CALR, RNF145, BMP5, CEP250, NCOR2, EIF4A1, USP22, MARS1, HNRNPM, CRY1, CALM2, KDM4B, NCAPD2, NFAT5, DNAJB6, RPL3, PREPL, SRSF5, SKI

Decreased expression (100):
GAPDH, AKAP12, SCD, RPS3, RPL37A, ITPR2, TMSB10, EGR1, RPS12, HMGA2, FTL, RPL37, THSD4, TANC2, AFF3, IMMP2L, RPL26, MTHFD1L, PHLDB2, VIM, OSMR, SLC4A7, CYP1B1, IFI6, RPL11,
RPS19, RPL31, POTEF, RYR3, ACTG1, STC1, TM4SF1, EML4, ASAP1, RTN4, ITGB1, CLIP1, FMNL2, RPLP2, RPL36, KCNMA1, RICTOR, SUPT3H, EGFR, RPS25, PHLDA1, CDK17, SRGAP1, PITPNC1, HLA-B,
DST, RPS27A, TAS2R14, RPL35A, PTK2, UBE2E2, ITGA2, TFPI, SHANK2, RPL30, MACF1, CCDC91, IER3, RPL12, RPL36A, SLC25A37, RPL28, RPL9, TRIO, MMP12, FAF1, TPM4, ATRX, MKLN1, RACK1,
SBF2, USP34, RPL13A, RSF1, SEMA3C, RPS8, VDAC1, IGF2, MDGA2, NABP1, NCOR1, ATXN1, RPS29, KDM2A, EPAS1, EIF5B, RPS27, CDCP1, ATP13A3, GBE1, WSB1, ERC1, CD2AP, RPS6, ENO1
